Gene list: MGS1410 Murine muscle 6h post treatment TLR4 agonist SE v control PBS treated GSE43373
Species: Mus musculus
Database: Enrichr library SysMyo Muscle Gene Sets
Study: GSE43373
Set type: genes differentially expressed in disease samples or models against controls
Resource: http://sys-myo.rhcloud.com/

Down-regulated or lower (82):
Dcc Ntsr1 Smyd1 Fkbp8 Golph3 Clec2d Ythdf2 Dtna Tsc2 Arpc4 Dapk3 Rnf128 Ube2m Arl6ip5 Bbip1 Magoh Qki Cd55 Lrrc2 Dppa5a Epm2a Mapkapk2 Ggt7 Ctxn3 Axl
Commd3 Psma1 Rab5c Mob2 Cited2 Anxa1 Plut Adk Selenot Ms4a3 Rpl4 Pkia Des Dcun1d5 Snrpn Atm Mpst Psmb7 Lmo4 Ywhag Nufip2 Dram2 Rnft1 Marf1 Rps24-ps3
Grm4 Ppp5c Gm26673 Slc2a4 Mrgprf Plau Mpv17 Tmem161b Lysmd3 Magix Cenpt 4930429D17Rik Psmd7 Stpg3 Kpna3 Gm26744 Rorc Nxnl1 Fcho2 Ddx3x Bsg Gpr108 Gabarap Zfp358 Prkg1
Nnt 2410021H03Rik Ctla2a Fxr2 Max Hectd2os Rab10
